BE-07-XI66_10uM
Homo sapiens, Harmonizome dataset NIBR DRUG-seq U2OS MoA Box Gene Expression Profiles

Dose=10uM, 1-{(S)-3-[3-(4-Chloro-phenoxy)-azetidin-1-yl]-1-hydroxymethyl-propyl}-3-(5-ethyl-[1,3,4]-thiadiazol-2-yl)-urea, Chemokine CCR3 Antagonists targeting CCR3 (Novartis, 10238083)

Link: https://pubchem.ncbi.nlm.nih.gov/compound/10238083
Set type: drug perturbation
Association: gene-drug perturbation associations by differential expression of gene following drug perturbation
Measurement: gene expression by RNA-seq

Increased expression (26):
RPL32, GNG5, MYL2, FBXW5, MFGE8, RTRAF, P4HB, ATOX1, RPL31, TRAF7, CDC20, MYL6, S100A6, NDUFB10, RPS15, SRP14, NUP93, APRT, ASXL1, PPDPF, TNNT1, CKLF, EIF5AL1, TAGLN, NDUFA11,
MRPL52

Decreased expression (36):
- PHLDB2 (pleckstrin homology like domain family B member 2)
- RPL9 (ribosomal protein L9)
- TRIP12 (thyroid hormone receptor interactor 12)
- STMN1 (stathmin 1)
- GLTP (glycolipid transfer protein)
- ADD3 (adducin 3)
- COA4 (cytochrome c oxidase assembly factor 4 homolog)
- DYNLL1 (dynein light chain LC8-type 1)
- FAM117A (family with sequence similarity 117 member A)
- RPS17 (ribosomal protein S17)
- POTEF (POTE ankyrin domain family member F)
- SMIM10L1 (small integral membrane protein 10 like 1)
- DHRS2 (dehydrogenase/reductase 2)
- ELAVL1 (ELAV like RNA binding protein 1)
- RPL12 (ribosomal protein L12)
- TOMM7 (translocase of outer mitochondrial membrane 7)
- ERH (ERH mRNA splicing and mitosis factor)
- SIVA1 (SIVA1 apoptosis inducing factor)
- DNAJA1 (DnaJ heat shock protein family (Hsp40) member A1)
- JPT1 (Jupiter microtubule associated homolog 1)
- SRSF2 (serine and arginine rich splicing factor 2)
- RTF2 (replication termination factor 2)
- CYCS (cytochrome c, somatic)
- TPI1 (triosephosphate isomerase 1)
- SPANXA1 (sperm protein associated with the nucleus, X-linked, family member A1)
- RPL4 (ribosomal protein L4)
- FOXF2 (forkhead box F2)
- RPS20 (ribosomal protein S20)
- ZBTB25 (zinc finger and BTB domain containing 25)
- MTCH1 (mitochondrial carrier 1)
- COX4I1 (cytochrome c oxidase subunit 4I1)
- NDUFB2 (NADH:ubiquinone oxidoreductase subunit B2)
- TSR3 (TSR3 ribosome maturation factor)
- RPS4X (ribosomal protein S4 X-linked)
- NUF2 (NUF2 component of NDC80 kinetochore complex)
- BLVRA (biliverdin reductase A)
